CPC005 A549 6H-BRD-A82238138 (budesonide)-10.0
Homo sapiens, Enrichr library LINCS L1000 Chem Pert

Set type: genes differentially expressed after treatment with a drug or compound
Resource: https://clue.io/

Up-regulated or higher (79):
ABCB6, ABCD3, ADCY1, ADH5, ADRA2B, ALDOB, AMDHD2, ANP32A, APOBEC3A, ARFIP1, ARHGEF2, ARID5B, ASB4, ATP6V0E1, ATP6V1E1, AURKA, BCAP29, BCKDK, BCL6, BTBD2, BTF3P11, BUB1, C11orf71, CACNG4, CACNG5,
CAPN10, CBLL1, CCDC144A, CCDC59, CCNB2, CDC14A, CLDN18, CTSE, CYTH1, DBF4, DNAJC6, DNASE2, DPH2, DSN1, DYNLL1, EHD2, EIF3M, EPS15, ESR1, FBXL6, GLP2R, GNA11, GULP1, HNF1A, HS3ST3A1,
IDH3B, IER3IP1, IFT81, IL22RA1, LAP3, LGI1, LILRB3, NOX1, NPHP4, NTRK2, OAZ2, OR10J1, PLS1, PPFIBP2, PPP2R5A, PRCP, PRDX1, PTGDR, PTGES, PTPRF, RRN3, SLC5A6, SMYD3, SORBS3, TIPARP,
TM6SF1, TRIM13, ZNF451, ZNF586

Down-regulated or lower (79):
- ABCA5 (ATP binding cassette subfamily A member 5)
- ABCA6 (ATP binding cassette subfamily A member 6)
- ADAM11 (ADAM metallopeptidase domain 11)
- ADCK2 (aarF domain containing kinase 2)
- AKT1 (AKT serine/threonine kinase 1)
- AMACR (alpha-methylacyl-CoA racemase)
- ANGPT2 (angiopoietin 2)
- API5 (apoptosis inhibitor 5)
- APOA1 (apolipoprotein A1)
- ARHGAP35 (Rho GTPase activating protein 35)
- ARHGEF6 (Rac/Cdc42 guanine nucleotide exchange factor 6)
- B4GALT1 (beta-1,4-galactosyltransferase 1)
- BHLHE40 (basic helix-loop-helix family member e40)
- C6orf62 (chromosome 6 open reading frame 62)
- CACNA1I (calcium voltage-gated channel subunit alpha1 I)
- CACNB2 (calcium voltage-gated channel auxiliary subunit beta 2)
- CALU (calumenin)
- CARMIL1 (capping protein regulator and myosin 1 linker 1)
- CASP10 (caspase 10)
- CD7 (CD7 molecule)
- CDKN2D (cyclin dependent kinase inhibitor 2D)
- CEP68 (centrosomal protein 68)
- CLEC4M (C-type lectin domain family 4 member M)
- CLN5 (CLN5 lysosomal BMP synthase)
- CLU (clusterin)
- COMMD4 (COMM domain containing 4)
- COX7A2 (cytochrome c oxidase subunit 7A2)
- COX7B (cytochrome c oxidase subunit 7B)
- CYP3A43 (cytochrome P450 family 3 subfamily A member 43)
- DEFB1 (defensin beta 1)
- DICER1 (dicer 1, ribonuclease III)
- DOCK9 (dedicator of cytokinesis 9)
- DYNLT3 (dynein light chain Tctex-type 3)
- FAM149B1 (family with sequence similarity 149 member B1)
- FDFT1 (farnesyl-diphosphate farnesyltransferase 1)
- FERMT2 (FERM domain containing kindlin 2)
- FTSJ1 (FtsJ RNA 2'-O-methyltransferase 1)
- GJA5 (gap junction protein alpha 5)
- GOLGA2 (golgin A2)
- GOLPH3 (golgi phosphoprotein 3)
- GRM1 (glutamate metabotropic receptor 1)
- GTF2E2 (general transcription factor IIE subunit 2)
- GYG2 (glycogenin 2)
- GZMK (granzyme K)
- H2AC11 (H2A clustered histone 11)
- HEG1 (heart development protein with EGF like domains 1)
- HNRNPM (heterogeneous nuclear ribonucleoprotein M)
- INAVA (innate immunity activator)
- ITGB2 (integrin subunit beta 2)
- ITGB3 (integrin subunit beta 3)
- KRIT1 (KRIT1 ankyrin repeat containing)
- NABP1 (nucleic acid binding protein 1)
- NMT1 (N-myristoyltransferase 1)
- NOLC1 (nucleolar and coiled-body phosphoprotein 1)
- NOS3 (nitric oxide synthase 3)
- NOX4 (NADPH oxidase 4)
- NPR2 (natriuretic peptide receptor 2)
- NR2F6 (nuclear receptor subfamily 2 group F member 6)
- NUP62 (nucleoporin 62)
- PGM1 (phosphoglucomutase 1)
- PNLIPRP2 (pancreatic lipase related protein 2 (gene/pseudogene))
- PROS1 (protein S)
- PTK2B (protein tyrosine kinase 2 beta)
- PTPRF (protein tyrosine phosphatase receptor type F)
- RAC2 (Rac family small GTPase 2)
- SH3BP5 (SH3 domain binding protein 5)
- SYK (spleen associated tyrosine kinase)
- TFAP2A (transcription factor AP-2 alpha)
- XBP1 (X-box binding protein 1)
- ZNF783 (zinc finger protein 783)
- ZNF79 (zinc finger protein 79)
- ZNHIT2 (zinc finger HIT-type containing 2)
- ZNHIT3 (zinc finger HIT-type containing 3)
- ZNHIT6 (zinc finger HIT-type containing 6)
- ZRSR2 (zinc finger CCCH-type, RNA binding motif and serine/arginine rich 2)
- ZSCAN12 (zinc finger and SCAN domain containing 12)
- ZSCAN16 (zinc finger and SCAN domain containing 16)
- ZYX (zyxin)
- ZZEF1 (zinc finger ZZ-type and EF-hand domain containing 1)
